# ERK5-IN-2_SNU-1

Organism: Homo sapiens
Source: Harmonizome dataset Tahoe Therapeutics Tahoe 100M Perturbation Atlas
Set type: drug perturbation
Association: gene-drug perturbation associations by differential expression of gene following drug perturbation
Measurement: gene expression by RNA-seq

ERK5-IN-2 perturbation in SNU-1 cell line (Tahoe Therapeutics)

Increased expression (100):
EEF2, EZR, GOLGA4, ERO1A, PPP1R15A, HSP90AB1, ZNF292, CITED2, TXNIP, ZNF608, RBPJ, EEF1A1, HSP90AA1, PCBP2, ITGB1, KMT2E, HELZ, PDGFC, HDAC9, UBA6, HSPA9, TJP1, HIVEP2, SRRM2, CRIM1,
PPP3CA, ARIH1, MATR3, FAM13A, AKAP9, KDM4C, TFG, LDHA, RPL3, TRA2A, BRWD1, PRRC2C, SPTAN1, PLK2, CCNL1, NBAS, NUP58, QKI, GLS2, DYRK1A, KMT2C, APLP2, COPB1, EIF3H, ATOSA,
SMC3, IARS1, ARID1A, TAC4, SGMS2, PHLDA1, NAMPT, COPA, SEC24D, GFPT1, HSPA8, RAB6A, RNF145, GOLGB1, NCEH1, FLNA, USP47, MBNL2, FAT1, LUC7L3, COG6, NFKB1, DSCAM, SEC24A, SF3B1,
ATP6V1H, ADAM9, RFX3, SRP54, PPP2R2A, NFKB2, RAB7A, RLF, POTEF, EEF1G, CNOT1, CABIN1, MXI1, RTN4, SUCO, JUN, P4HB, HM13, RNMT, ECT2, TACC2, BRD2, ELOVL5, RB1CC1, SEC31A

Decreased expression (100):
- PTMA (prothymosin alpha)
- AHNAK (AHNAK nucleoprotein)
- B3GALT1 (beta-1,3-galactosyltransferase 1)
- RBMS3 (RNA binding motif single stranded interacting protein 3)
- GAPDH (glyceraldehyde-3-phosphate dehydrogenase)
- VCL (vinculin)
- CPED1 (cadherin like and PC-esterase domain containing 1)
- BMP10 (bone morphogenetic protein 10)
- IMMP2L (inner mitochondrial membrane peptidase subunit 2)
- PDE4B (phosphodiesterase 4B)
- FOXP1 (forkhead box P1)
- NBEA (neurobeachin)
- TPT1 (tumor protein, translationally-controlled 1)
- ENOX1 (ecto-NOX disulfide-thiol exchanger 1)
- CCND1 (cyclin D1)
- RPL35A (ribosomal protein L35a)
- GLI3 (GLI family zinc finger 3)
- INPP4B (inositol polyphosphate-4-phosphatase type II B)
- DLG1 (discs large MAGUK scaffold protein 1)
- ZMYND8 (zinc finger MYND-type containing 8)
- MTHFD1L (methylenetetrahydrofolate dehydrogenase (NADP+ dependent) 1 like)
- AGAP1 (ArfGAP with GTPase domain, ankyrin repeat and PH domain 1)
- RPL34 (ribosomal protein L34)
- RPS6 (ribosomal protein S6)
- RPS23 (ribosomal protein S23)
- RPLP1 (ribosomal protein lateral stalk subunit P1)
- TTC28 (tetratricopeptide repeat domain 28)
- RPL19 (ribosomal protein L19)
- RPL31 (ribosomal protein L31)
- EFNA5 (ephrin A5)
- RPS24 (ribosomal protein S24)
- ACTG1 (actin gamma 1)
- RPS21 (ribosomal protein S21)
- RPS13 (ribosomal protein S13)
- TNFRSF11B (TNF receptor superfamily member 11b)
- PDE4D (phosphodiesterase 4D)
- CACNB4 (calcium voltage-gated channel auxiliary subunit beta 4)
- ZNF438 (zinc finger protein 438)
- CAMKMT (calmodulin-lysine N-methyltransferase)
- NFIA (nuclear factor I A)
- RPL26 (ribosomal protein L26)
- CALM2 (calmodulin 2)
- RPS27A (ribosomal protein S27a)
- TAS2R14 (taste 2 receptor member 14)
- MYL12B (myosin light chain 12B)
- STAT1 (signal transducer and activator of transcription 1)
- MKI67 (marker of proliferation Ki-67)
- EGFR (epidermal growth factor receptor)
- TM4SF1 (transmembrane 4 L six family member 1)
- RPS8 (ribosomal protein S8)
- S100A6 (S100 calcium binding protein A6)
- NFAT5 (nuclear factor of activated T cells 5)
- RFC3 (replication factor C subunit 3)
- GLI2 (GLI family zinc finger 2)
- SDK1 (sidekick cell adhesion molecule 1)
- SCD (stearoyl-CoA desaturase)
- CUX1 (cut like homeobox 1)
- RPS19 (ribosomal protein S19)
- FLNB (filamin B)
- PDE7B (phosphodiesterase 7B)
- CYB5B (cytochrome b5 type B)
- KPNB1 (karyopherin subunit beta 1)
- PRELID2 (PRELI domain containing 2)
- NT5C2 (5'-nucleotidase, cytosolic II)
- PYGB (glycogen phosphorylase B)
- UNC13A (unc-13 homolog A)
- DIAPH2 (diaphanous related formin 2)
- GNAQ (G protein subunit alpha q)
- ALDH3A2 (aldehyde dehydrogenase 3 family member A2)
- RPL9 (ribosomal protein L9)
- RPS25 (ribosomal protein S25)
- SMYD3 (SET and MYND domain containing 3)
- S100A9 (S100 calcium binding protein A9)
- S100A4 (S100 calcium binding protein A4)
- RPL38 (ribosomal protein L38)
- RPL23 (ribosomal protein L23)
- RPLP2 (ribosomal protein lateral stalk subunit P2)
- EBNA1BP2 (EBNA1 binding protein 2)
- SLC1A3 (solute carrier family 1 member 3)
- HIBCH (3-hydroxyisobutyryl-CoA hydrolase)
- EIF4G3 (eukaryotic translation initiation factor 4 gamma 3)
- S100A10 (S100 calcium binding protein A10)
- RPL37A (ribosomal protein L37a)
- RPS29 (ribosomal protein S29)
- PRG2 (proteoglycan 2, pro eosinophil major basic protein)
- TXNRD1 (thioredoxin reductase 1)
- UGGT2 (UDP-glucose glycoprotein glucosyltransferase 2)
- ASAP1 (ArfGAP with SH3 domain, ankyrin repeat and PH domain 1)
- PARD3 (par-3 family cell polarity regulator)
- DIAPH3 (diaphanous related formin 3)
- GCLM (glutamate-cysteine ligase modifier subunit)
- RPLP0 (ribosomal protein lateral stalk subunit P0)
- TUBB4B (tubulin beta 4B class IVb)
- EIF1 (eukaryotic translation initiation factor 1)
- ARL6IP1 (ARL6 interacting reticulophagy regulator 1)
- BICD1 (BICD cargo adaptor 1)
- YWHAE (tyrosine 3-monooxygenase/tryptophan 5-monooxygenase activation protein epsilon)
- PTPRG (protein tyrosine phosphatase receptor type G)
- SOX6 (SRY-box transcription factor 6)
- GPATCH8 (G-patch domain containing 8)
